estradiol-387
Homo sapiens, Harmonizome dataset CMAP Signatures of Differentially Expressed Genes for Small Molecules

Set type: small molecule perturbation
Association: gene-small molecule associations by differential expression of gene following small molecule perturbation
Measurement: gene expression by microarray

Increased expression (97):
ABCF2, ACOT9, ADAM20, AKR1B10, AKR1C2, AP4S1, ARMC7, ATF6, BAIAP2, BICD1, C8B, CA12, CAV3, CCDC85B, CHRNA2, CHRNG, CIITA, CLIC4, COQ3, CRYM, CSN2, DIP2C, DIXDC1, DLGAP1, DNAH17,
DOCK10, DPF2, DYSF, ENTPD6, ERCC8, FEM1C, FSTL3, GIT2, GLRA2, GPKOW, H2AC6, H2BC10, HIF1AN, HK2, HLA-DPA1, HMOX2, ICAM1, INPP5K, IRAG2, KAT6B, KCNAB1, KDM8, KLHL25, KRT6A, L1CAM,
LMF2, LOXL2, LUC7L, LUZP1, MAGEC1, MAPK3, MED8, MGMT, MIPEP, MTERF4, NACA4P, NDRG3, NOX5, NR1I3, NR3C1, NUS1P3, OCRL, PADI2, PDE8A, PIGV, PPP1R2, PRELID3B, PTCD1, RASL11B, RASSF7,
RRP12, SCARB2, SHMT2, SLC11A2, SLC25A14, SLC38A7, SNAP25, SPAM1, SPN, SPRY1, TCF3, TGFA, THADA, TMEM127, TMEM161A, TMF1, TMPRSS6, TUBA4B, VAC14, ZBTB22, ZBTB40, ZNF592

Decreased expression (99):
ADAM15 ANAPC2 ANKFY1 ASAP1-IT1 AURKC BEGAIN BHMT BMAL2 BRAF BTN1A1 CACNA2D2 CBL CCL21 CD207 CD68 CD79A CD82 CEACAM21 CEP170B CERT1 CHMP1A CLEC2B CRYAB CST4 CSTB
CTAGE9 CUBN CWF19L1 DDR2 DENND2B DENND6B DGAT1 EGR2 EIF2B3 EPS8L3 FHIP2B FSCN3 FSTL4 GAPDHS GDF3 GDPD3 GML GP6 GPC3 GTF3C5 HDAC5 HMX1 HPGDS ITFG1 KIR2DL3
KLC2 KLF15 KLK8 LHB LIPF LOC145678 LYRM9 LZTR1 MAST3 MB MBOAT2 ME3 MGC12488 MYO9A NAT8 NCS1 NDST2 NOTCH4 NPY6RP NR2C2 NRSN2 OR7A17 PAQR4 PCSK1N PCTP
PF4 PIMREG PLBD1 PNPO PRDM16 PYGM QTRT1 RBP1 RLBP1 RNF220 SETMAR SHPK SLIT2 SNRNP35 SPAG11A SPEF1 SST SUSD4 TMSB15B TNF TRAF6 WNT2 ZNF35 ZNF507
